Organism: Homo sapiens
Source: Harmonizome dataset CMAP Signatures of Differentially Expressed Genes for Small Molecules
Set type: small molecule perturbation
Association: gene-small molecule associations by differential expression of gene following small molecule perturbation
Measurement: gene expression by microarray

Increased expression (100):
- ABHD4 (abhydrolase domain containing 4, N-acyl phospholipase B)
- ADCY7 (adenylate cyclase 7)
- ALOX15 (arachidonate 15-lipoxygenase)
- ARHGEF11 (Rho guanine nucleotide exchange factor 11)
- ARL4C (ARF like GTPase 4C)
- BAG2 (BAG cochaperone 2)
- BIN1 (bridging integrator 1)
- BST2 (bone marrow stromal cell antigen 2)
- CA4 (carbonic anhydrase 4)
- CASP8 (caspase 8)
- CBFA2T2 (CBFA2/RUNX1 partner transcriptional co-repressor 2)
- CCDC81 (coiled-coil domain containing 81)
- CCNG2 (cyclin G2)
- CD47 (CD47 molecule)
- CD8A (CD8 subunit alpha)
- CHORDC1 (cysteine and histidine rich domain containing 1)
- CHRM3 (cholinergic receptor muscarinic 3)
- CLBA1 (clathrin binding box of aftiphilin containing 1)
- CPA4 (carboxypeptidase A4)
- CSRP2 (cysteine and glycine rich protein 2)
- DBF4B (DBF4B-CDC7 kinase regulatory subunit)
- DIDO1 (death inducer-obliterator 1)
- DNAJB1 (DnaJ heat shock protein family (Hsp40) member B1)
- DNAJB4 (DnaJ heat shock protein family (Hsp40) member B4)
- DUSP13B (dual specificity phosphatase 13B)
- ERO1B (endoplasmic reticulum oxidoreductase 1 beta)
- FGFR2 (fibroblast growth factor receptor 2)
- GEM (GTP binding protein overexpressed in skeletal muscle)
- GIMAP5 (GTPase, IMAP family member 5)
- GLIPR1 (GLI pathogenesis related 1)
- GPR87 (G protein-coupled receptor 87)
- HBEGF (heparin binding EGF like growth factor)
- HFE (homeostatic iron regulator)
- HOXA1 (homeobox A1)
- HSPA4L (heat shock protein family A (Hsp70) member 4 like)
- HSPA6 (heat shock protein family A (Hsp70) member 6)
- HSPH1 (heat shock protein family H (Hsp110) member 1)
- INPP4A (inositol polyphosphate-4-phosphatase type I A)
- INPP5J (inositol polyphosphate-5-phosphatase J)
- ITGA6 (integrin subunit alpha 6)
- KANSL1L (KAT8 regulatory NSL complex subunit 1 like)
- LAMP1 (lysosome associated membrane protein 1)
- LIME1 (Lck interacting transmembrane adaptor 1)
- MAP1B (microtubule associated protein 1B)
- MLLT11 (MLLT11 transcription factor 7 cofactor)
- N4BP2L2 (NEDD4 binding protein 2 like 2)
- NAP1L2 (nucleosome assembly protein 1 like 2)
- NBL1 (NBL1, DAN family BMP antagonist)
- NDST1 (N-deacetylase and N-sulfotransferase 1)
- NEAT1 (nuclear paraspeckle assembly transcript 1)
- NF1 (neurofibromin 1)
- NFKBIL1 (NFKB inhibitor like 1)
- NGDN (neuroguidin)
- NOS1 (nitric oxide synthase 1)
- NR3C1 (nuclear receptor subfamily 3 group C member 1)
- NUPR1 (nuclear protein 1, transcriptional regulator)
- P4HA2 (prolyl 4-hydroxylase subunit alpha 2)
- PCDHB13 (protocadherin beta 13)
- PDCD4 (programmed cell death 4)
- PGF (placental growth factor)
- PIP5K1A (phosphatidylinositol-4-phosphate 5-kinase type 1 alpha)
- POLL (DNA polymerase lambda)
- POPDC3 (popeye domain cAMP effector 3)
- PSD3 (pleckstrin and Sec7 domain containing 3)
- PSMB1 (proteasome 20S subunit beta 1)
- QKI (QKI, KH domain containing RNA binding)
- RANBP1 (RAN binding protein 1)
- RBM5 (RNA binding motif protein 5)
- RFPL2 (ret finger protein like 2)
- RNF6 (ring finger protein 6)
- RPL7 (ribosomal protein L7)
- RUSC2 (RUN and SH3 domain containing 2)
- SERPINH1 (serpin family H member 1)
- SGPP1 (sphingosine-1-phosphate phosphatase 1)
- SH2B1 (SH2B adaptor protein 1)
- SH3BGR (SH3 domain binding glutamate rich protein)
- SLC16A4 (solute carrier family 16 member 4)
- SLC25A40 (solute carrier family 25 member 40)
- SLC7A11 (solute carrier family 7 member 11)
- SNAP23 (synaptosome associated protein 23)
- SOS2 (SOS Ras/Rho guanine nucleotide exchange factor 2)
- SRCAP (Snf2 related CREBBP activator protein)
- SSPN (sarcospan)
- STAG3L4 (STAG3 cohesin complex component like 4 (pseudogene))
- STIP1 (stress induced phosphoprotein 1)
- STK17B (serine/threonine kinase 17b)
- TBC1D5 (TBC1 domain family member 5)
- TJAP1 (tight junction associated protein 1)
- TMEFF1 (transmembrane protein with EGF like and two follistatin like domains 1)
- TXNIP (thioredoxin interacting protein)
- UBR2 (ubiquitin protein ligase E3 component n-recognin 2)
- UCHL1 (ubiquitin C-terminal hydrolase L1)
- ULBP2 (UL16 binding protein 2)
- ZEB1 (zinc finger E-box binding homeobox 1)
- ZNF165 (zinc finger protein 165)
- ZNF224 (zinc finger protein 224)
- ZNF227 (zinc finger protein 227)
- ZNF235 (zinc finger protein 235)
- ZSCAN32 (zinc finger and SCAN domain containing 32)
- ZZEF1 (zinc finger ZZ-type and EF-hand domain containing 1)

Decreased expression (98):
- ADAMTSL4 (ADAMTS like 4)
- AHNAK2 (AHNAK nucleoprotein 2)
- AHSP (alpha hemoglobin stabilizing protein)
- AMH (anti-Mullerian hormone)
- ANG (angiogenin)
- APOBEC2 (apolipoprotein B mRNA editing enzyme catalytic subunit 2)
- ARR3 (arrestin 3)
- ASIC2 (acid sensing ion channel subunit 2)
- ASTE1 (asteroid structure-specific endonuclease 1)
- BIK (BCL2 interacting killer)
- BRINP2 (BMP/retinoic acid inducible neural specific 2)
- CALML5 (calmodulin like 5)
- CARD9 (caspase recruitment domain family member 9)
- CCDC71 (coiled-coil domain containing 71)
- CCL22 (C-C motif chemokine ligand 22)
- CCNO (cyclin O)
- CD70 (CD70 molecule)
- CERS4 (ceramide synthase 4)
- CFAP45 (cilia and flagella associated protein 45)
- CFD (complement factor D)
- CISH (cytokine inducible SH2 containing protein)
- CNR2 (cannabinoid receptor 2)
- COLEC11 (collectin subfamily member 11)
- DUSP2 (dual specificity phosphatase 2)
- ECEL1 (endothelin converting enzyme like 1)
- EFNA3 (ephrin A3)
- EGR3 (early growth response 3)
- EN2 (engrailed homeobox 2)
- FGF13 (fibroblast growth factor 13)
- FOXN2 (forkhead box N2)
- FSTL3 (follistatin like 3)
- GNG4 (G protein subunit gamma 4)
- GPR19 (G protein-coupled receptor 19)
- GPR21 (G protein-coupled receptor 21)
- H1-6 (H1.6 linker histone, cluster member)
- HSD17B14 (hydroxysteroid 17-beta dehydrogenase 14)
- HSF2BP (heat shock transcription factor 2 binding protein)
- HTR1D (5-hydroxytryptamine receptor 1D)
- ID1 (inhibitor of DNA binding 1)
- IER2 (immediate early response 2)
- IGSF6 (immunoglobulin superfamily member 6)
- IL12RB1 (interleukin 12 receptor subunit beta 1)
- JMJD4 (jumonji domain containing 4)
- KCNN1 (potassium calcium-activated channel subfamily N member 1)
- KIF13A (kinesin family member 13A)
- KLF10 (KLF transcription factor 10)
- KMT5A (lysine methyltransferase 5A)
- LHX3 (LIM homeobox 3)
- LILRA6 (leukocyte immunoglobulin like receptor A6)
- LPAR3 (lysophosphatidic acid receptor 3)
- LZTS3 (leucine zipper tumor suppressor family member 3)
- MC3R (melanocortin 3 receptor)
- MEFV (MEFV innate immunity regulator, pyrin)
- MTCL1 (microtubule crosslinking factor 1)
- MTERF4 (mitochondrial transcription termination factor 4)
- MYC (MYC proto-oncogene, bHLH transcription factor)
- NECAB2 (N-terminal EF-hand calcium binding protein 2)
- NIPAL2 (NIPA like domain containing 2)
- NME5 (NME/NM23 family member 5)
- NOTCH4 (notch receptor 4)
- NPHS2 (NPHS2 stomatin family member, podocin)
- NPPB (natriuretic peptide B)
- NT5M (5',3'-nucleotidase, mitochondrial)
- NTF3 (neurotrophin 3)
- ODAD2 (outer dynein arm docking complex subunit 2)
- P2RY1 (purinergic receptor P2Y1)
- PALM (paralemmin)
- PLTP (phospholipid transfer protein)
- POLR1G (RNA polymerase I subunit G)
- PRM1 (protamine 1)
- PROZ (protein Z, vitamin K dependent plasma glycoprotein)
- RAB30 (RAB30, member RAS oncogene family)
- RGS16 (regulator of G protein signaling 16)
- RIBC2 (RIB43A domain with coiled-coils 2)
- RNF126P1 (ring finger protein 126 pseudogene 1)
- RORC (RAR related orphan receptor C)
- S100A9 (S100 calcium binding protein A9)
- SCD5 (stearoyl-CoA desaturase 5)
- SCML2 (Scm polycomb group protein like 2)
- SLC12A6 (solute carrier family 12 member 6)
- SLC16A10 (solute carrier family 16 member 10)
- SLC22A4 (solute carrier family 22 member 4)
- SLC52A1 (solute carrier family 52 member 1)
- SLC9A5 (solute carrier family 9 member A5)
- SNTA1 (syntrophin alpha 1)
- SPATA2L (spermatogenesis associated 2 like)
- TMEM158 (transmembrane protein 158)
- TMPRSS6 (transmembrane serine protease 6)
- TOM1 (target of myb1 membrane trafficking protein)
- TRANK1 (tetratricopeptide repeat and ankyrin repeat containing 1)
- TRPV1 (transient receptor potential cation channel subfamily V member 1)
- UNC93B1 (unc-93B1 regulator of TLR signaling)
- USP36 (ubiquitin specific peptidase 36)
- VHL (von Hippel-Lindau tumor suppressor)
- VPS33A (VPS33A core subunit of CORVET and HOPS complexes)
- WLS (Wnt ligand secretion mediator)
- ZNF286A (zinc finger protein 286A)
- ZNF358 (zinc finger protein 358)

Gene set: tanespimycin-5953
